Organism: Homo sapiens
Source: Enrichr library RNAseq Automatic GEO Signatures Human
Set type: genes differentially expressed between conditions of a GEO RNA-seq study

Up-regulated or higher (250):
AASS, ABCA7, ABLIM2, ADAM8, ADAT3, AK1, AKR1B10, AKT1, ALDH16A1, ALOX15, APOBEC3B, APOBR, APOL1, APOL3, AQP3, ARHGAP45, ARHGEF3, ARPC1B, ASPHD2, ASPN, BAIAP2, BAX, BCAR1, BIRC3, CARD9,
CCDC85C, CCDC88C, CCL13, CCL18, CCND3, CD164L2, CDK11B, CDK2AP2, CDK9, CFB, CHI3L2, CIMAP1B, CLEC7A, COL4A4, COMP, CORO1B, CSF1, CSF2RB, CTSC, CTSZ, CYBC1, CYP2E1, CYTH2, DDX5, DEFB103A,
DEFB103B, DGAT1, DLG5, DNAH9, DNASE1L1, DOCK10, DSG3, DTX3L, DUOXA1, DUSP22, EDN2, EEIG1, ELF3, EPHA1, EPHA2, ETS2, EVA1C, EXOC3, FAM50A, FAT1, FBXW5, FGD2, FGD3, FGF11, FLOT2,
FLVCR2, FOLH1, FOXK2, FXYD5, GALNT18, GALNT6, GFUS, GPR153, GPR55, GPR68, GPRIN1, GPX2, GSDMD, HEPHL1, HGS, HLA-DMA, HNRNPA2B1, HPCAL1, HPS1, HRH1, IFI35, IKBKG, IL4R, IMPDH1, INTS15,
IRF1, ITPK1, KCNK6, KLHL5, LCE3D, LCE3E, LDLR, LGALS3BP, LPCAT1, LRFN4, LRRC8D, LTB4R2, LURAP1L, LYNX1, LYPD2, MAN2B1, MDFI, MFHAS1, MIEN1, MINK1, MOB2, MRPS6, MSN, MYO1E, MYO7B,
NADSYN1, NCF2, NDEL1, NELL2, NFE2, NFKB2, NOD2, NPEPL1, NPLOC4, NR4A3, NRTN, NUP210, OSMR, PACSIN3, PANK4, PAQR4, PARP12, PARP9, PIM3, PITPNM1, PKN3, PLA2G3, PLA2G4E, PLD2, PLEKHF1,
PLEKHM2, PLEKHO2, PPM1F, PPP1R18, PPP1R9B, PPP2R3B, PPP4R1, PPP6R2, PROM2, PSMB9, PSME2, PTGDR2, PTGES, PTP4A3, QSOX2, QTRT1, RAB13, RAB24, RAB31, RAB35, RABGGTA, RANGAP1, RELB, RFX5, RGS1,
RHBDF2, RIPK3, RNF19B, RTP4, S100A2, S100A7, SBNO2, SCO2, SERPINB1, SERPINB6, SERPINE1, SGK1, SH3BGRL3, SIAE, SLC1A5, SLC25A28, SLC26A6, SLC35D4, SLC38A5, SLC43A1, SLC5A6, SLC66A2, SMAD7, SNX8, SOCS1,
SOCS3, SPRR2A, SPRR2B, SPRR2D, SPRR2E, SPRR2G, SREBF1, ST6GAL1, STARD3, STING1, TAP1, TAP2, TAPBP, TCIRG1, TENT5B, TGFB1, TJP2, TLNRD1, TMC5, TMC6, TMEM45B, TMEM63B, TMPRSS4, TNFRSF10B, TNFRSF21,
TNIP1, TNIP2, TRABD, TRADD, TRAF3, TRIM10, TRIM15, TRIM47, TSHZ2, TTL, TUBGCP2, TYMP, UBA7, UCKL1, USP43, VGLL4, VPS28, VWA1, YWHAH, ZDHHC1, ZFP36, ZFYVE28, ZMYND15, ZNF598, ZYX

Down-regulated or lower (250):
HSD11B1, AGFG2, ZNF675, BRAF, DSEL, PFN2, RBP7, BLMH, MRPS30, SLC31A1, ZNF430, PANK1, BET1, MID2, SLC16A6, ACSS3, MFAP3L, TEAD1, SGPL1, PLEKHA5, ZNF654, RABGAP1L, USP30, PLXNA4, AGR3,
PXMP4, DGAT2, ZSCAN18, SNTB1, NXPH4, TMPRSS6, ZNF420, EFNA5, ZNF607, EGF, PLEKHA2, TMEM106B, PPFIBP1, ALG10B, ZCWPW2, MACC1, CPM, SPATS2L, ZNF436, USP37, TNNC1, CLVS1, BTC, SPTLC3, GPAT3,
BMP3, ZNF791, TTC5, ZNF542P, ZBTB41, PKIB, JADE1, PPP1R3B, CSRNP3, USP46, ADH6, UTP14C, CLDN1, SPRY2, ZNF253, BOC, DUSP5, ZNF189, DIPK2A, MOB3B, CYP2J2, CYP39A1, ZNF112, CIBAR1, GPLD1,
TGFB2, TPRG1, GTPBP10, RP11-255H23.2, ZNF829, CHRM4, TP53BP2, ZNF737, PTAR1, PRELID2, RAB3GAP2, CCSAP, PHYHIP, ANK3, RASSF6, CNGA1, ZIK1, RBM12B, TTC3, RAI14, RHOBTB3, AMOT, ZNF256, HLTF, PAIP2B,
FITM2, PRMT9, LL0XNC01-131B10.2, SLAIN1, ZNF568, TRIB3, ZNF677, KCTD17, NIPAL1, ZNF790, SVIP, ACVR2A, SLC22A15, NAALAD2, SMIM13, HNRNPA1P27, MEGF9, ZNF14, LCE5A, ZNF585B, ANKRD50, ZNF91, MINDY2, CA13, NPY5R,
ZNF726, FAM8A1, ANKS6, NADK2, OSBPL8, AC079753.5, SYBU, WIF1, NHLH2, MARCHF6, SMARCA1, RHOU, RBM43, ZNF625, SLC35F5, FHOD3, PPP1R12A, IL20RA, ZNF492, RGMB, CLDN23, CBX5, NDNF, PGRMC2, PABIR1,
F3, PGAP1, ZNF680, C5orf46, SYDE2, ZNF681, ALDH5A1, SP6, LIF, ABTB2, ZNF626, ZNF549, KIF21A, PSG7, HOMEZ, IGF2BP3, CCDC110, INSIG2, RAB11FIP1, ZNF772, ZDHHC9, ERBB4, TXNIP, SH3KBP1, SERTM1,
NEXMIF, USP54, ZNF260, NHLRC2, ZNF415, KBTBD3, NR3C1, GJB4, KRT77, ZNF725P, AKR1C3, LNPK, TTPAL, IKZF2, ZNF347, ARHGAP26, CDH12, NPY1R, FAM234B, ZNF417, RNF170, LIPH, MACROD2, GAN, PRLR,
TIGD6, RETREG1, YIPF4, GPRASP2, AIF1L, ZNF383, CNTN4, ZNF615, SERPINB12, ZBED8, NTM, ZNF566, IGFL3, RP11-64D22.1, TIFA, ZNF320, C2CD2, RASSF9, RAB3B, GIN1, ZNF107, TMEM68, ZNF234, OGN, NSUN3,
APBA1, SAPCD1, NRIP1, SCCPDH, GXYLT1, PBX3, AP4S1, SPINK1, AKAP5, CCND1, GDF7, ATP7A, ZNF283, SDAD1P1, RNF128, PEG3, RAB3IP, NAP1L3, C9orf85, SLC35A3, ZNF254, ZNF93, ZNF844, LLNLR-285B5.1, PCCA

Gene set: Atopic Dermatitis Psoriasis Cohort GSE121212 4
Study: GSE121212
